Organism: Homo sapiens
Source: Enrichr library Drug Perturbations from GEO
Set type: genes differentially expressed after treatment with a drug or compound
Resource: http://www.ncbi.nlm.nih.gov/geo/

Up-regulated or higher (207):
KCNJ2, ID3, EYA1, ABCD2, H1-10, TXNIP, ILF3-DT, SPDYE3, ID2, CYRIA, CITED2, CEACAM5, MAFB, ABRA, LOC400511, SNORD57, VWA5B2, TTYH2, ARHGAP28, PLK2, ADCY1, MSGN1, LOC100130876, UGT2B7, FHDC1,
MEOX2, TFAP2E, OR4D10, GPAM, PRDM7, CDIP1, MIR145, KLHL26, HOXA5, SNORD116-12, KLF15, SNORD54, TSPAN18, INSM2, FHIP1A, SNORD3D, AKAP6, CELSR2, LINC02877, RNF150, PP13004, ARL15, CACFD1, VSTM2B, RFTN2,
PCK2, SPRR2E, DLX5, ATP1B1, FOXB1, TMEM140, NPY4R, FZD7, DACT1, EEF1DP3, KCNE4, SYN2, FAXDC2, BCL2L11, ZSCAN31, GASK1B, CFAP61, FBXO32, RANBP3L, GPRC5B, CLCNKA, NR0B1, SNORD32A, PRSS40A, CXCL5,
FLJ00290, PEG10, TLE4, TDRG1, ERVFC1-1, LRRTM4, TAS2R60, ASRGL1, ID4, DOK3, PNRC1, CXXC4, SNORD41, GABRE, TNNC1, LINC01002, EPHA3, PCDH18, OR3A3, CRYAB, SALL2, SPO11, NPAP1, MSANTD1, TRIM16L,
SOX8, HLX, GPR45, TNFRSF9, OR6C76, C2CD4C, LOC643797, ID1, CXXC5, IL13, ZNF608, PRICKLE1, PIK3C2B, GDPD3, RIPOR2, MIR15A, TMEM88, AARS2, LMO4, STXBP6, EPHX1, SNORA48, CNTN3, RNU2-1, TRAF1,
LOC100506990, SBK2, NREP, LCE2C, LMOD1, NKX2-5, SOX17, CD248, C1QTNF12, PIK3R3, CPLX1, SUPT20HL2, DLX2, SOCS1, IGHA2, LOC100129455, SAP30, OXTR, RUNX2, RNF125, LGI3, FZD2, KCNE2, MIR181A2, PIK3IP1,
JDP2, DTWD2, LOC286359, DCLK2, FAM99A, LDB1, CPN2, CHRNA3, MIR199A1, DNAJC28, LINC00312, CLVS1, TTTY13, ACKR3, LINC00537, CYP1B1, SYNPO2, PDZRN3, TENT5A, RLBP1, SNORD114-3, SSBP2, OR10P1, FLJ45832, PLA2G5,
PLN, LRRC14B, TAF1C, SNORD116-29, RTL3, C2CD4B, ATOH8, DNAI3, CYP7B1, PLPPR4, YDJC, NOBOX, HSPB3, OR5A1, DOC2B, LOC643659, DLX1, SSC4D, ADM, LFNG, HSP90B2P, OR6B2, FLJ44896, ROR2, SYNGR2,
SESN3, MYLIP, MST1, KIT, BDNF, MAOB, PACRG

Down-regulated or lower (393):
ADAM32, ADCY10P1, ADGRF1, ADGRF5, AGO2, AKAP12, ALAS2, ALPL, ANGPTL4, ANKH, ANKRD20A3P, ANKRD22, ANTXR2, ARAP2, AREG, ARHGAP18, ARHGAP22, ARHGAP24, ARL4C, ARSG, ASB1, B3GNT2, B3GNT5, B4GALT6, BCAR3,
BIRC3, C10orf55, C2CD2, C3orf52, CA13, CAMK1G, CASP3, CASP4, CCDC112, CCDC59, CCDC88C, CCL2, CCL4, CCN2, CCN6, CCND1, CCR10, CD1E, CD274, CDCP1, CDK17, CEP170, CEP170P1, CEP83, CEP85L,
CHD7, CHIC2, CLDN1, CLEC3A, CMKLR1, CNIH3, CNR1, CNTNAP3, COL11A2, CORO2B, CPEB4, CRLF3, CSGALNACT2, CXCL1, CXCL8, CYP39A1, DCSTAMP, DDX21, DLGAP1-AS1, DND1, DNMBP, DOCK4, DUS4L, DUSP4, DUSP5,
DUSP6, E2F7, EDN1, EDNRA, EDNRB, EFCAB13, EFL1, EFL1P1, EFNB2, EGR1, EMP1, ENPP4, EPHA2, EPHX4, EPN2, ERRFI1, ESAM, ESM1, ETV1, ETV4, ETV5, EVI2B, F2RL1, F3, FAM209B,
FAM230B, FASTKD3, FDXACB1, FGF5, FGF7, FGF7P6, FHOD3, FLJ45950, FZD8, G6PC2, GALNT4, GDF15, GEM, GFPT2, GJB1, GOLGA6C, GOLGA7B, GPAT3, GPR37, GPR75, GRAMD1C, GSAP, HAS2, HBEGF, HEPH,
HEPHL1, HIVEP1, HIVEP2, HIVEP3, HMGA2, HMGCS1, HOMER1, HS3ST3B1, HSD3BP4, HSPB8, HTR1F, IER2, IFFO2, IFNE, IL11, IL12A, IL1B, IL20RA, IL4R, IL7R, ING2, INHBA, INSIG1, IRF1, ITGA2,
ITGA6, ITGB6, ITGB8, IVL, JAG1, JUN, KBTBD8, KCNJ15, KIAA0040, KIAA1549L, KLHL28, KLRC4-KLRK1, KRT34, KRTAP1-1, KRTAP2-3, KRTAP4-9, KRTAP5-5, KYNU, LAMC2, LANCL3, LDLR, LIF, LIFR, LILRA3, LINC00189,
LINC00852, LINC02693, LINC02915, LIPN, LOC100133106, LOC100506571, LOC283588, LOC645261, LOC646358, LONRF1, LONRF2, LRRC8C, LRRIQ1, LYAR, LYSET, MACIR, MAFF, MAGEL2, MAML3, MARS2, MCL1, MEAK7, MFSD2A, MICAL2, MIR103B2,
MIR128-2, MIR134, MIR140, MIR182, MIR197, MIR202, MIR221, MIR29A, MIR31HG, MIR365A, MIR98, MIRLET7D, MIRLET7F1, MLKL, MMP1, MNAT1, MOK, MPP4, MREG, MRPL15, MTAP, MTSS1, MUC13, MYL7, N4BP2,
NABP1, NAV3, NBPF22P, NCKAP5, NCOR1, NDN, NDP, NDUFAF4, NFATC2, NFKB2, NFKBIZ, NHSL1, NIP7, NLK, NLRP3, NPAS2, NPC1, NRIP1, NUMB, NXPH3, OR2T6, OR4N2, OR51I2, OR56A5, OR5B21,
OR5K4, OR7E13P, OTUB2, OTUD4, PAG1, PAGE2, PALM2AKAP2, PDCD1LG2, PDE10A, PDGFA, PDGFRA, PDP1, PDZK1, PHC2, PHLDA1, PHLDB2, PIK3CG, PINLYP, PITPNC1, PKIA, PLA2G10, PLA2G7, PLAUR, PLXNA2, PMAIP1,
PNP, PODXL, PRKCD, PTGS2, PTPN22, PTPRE, PTX3, RAET1E, RASA2, RASA3, RASSF8, RBMY2EP, REP15, RFPL1, RFX8, RGS17, RGS20, RIGI, RNF152, RNU5D-1, RP2, RPGR, RPS6KA5, RPSAP52, RRP15,
RRS1, RXRG, S100A1, SAMD3, SCFD2, SEMA3A, SEMA7A, SERPINB2, SERPINB8, SFR1, SH2B3, SH3RF1, SH3TC2, SIPA1L3, SLC14A1, SLC16A6, SLC20A1, SLC25A37, SLC2A14, SLC2A3, SLC35G2, SLITRK6, SMOX, SMURF2, SNCAIP,
SNED1, SNORA30, SNORA70G, SNORD113-3, SNORD114-2, SNORD14E, SNORD1A, SNORD1B, SNORD27, SNORD36B, SNORD43, SNORD61, SNORD73A, SNORD77, SNORD79, SNORD80, SOX9, SPATA31A1, SPRED1, SPRED2, SPRY2, SPRY4, SPSB1, SRGAP1, STC1,
STX1A, SYNE3, TAFA2, TAGLN3, TBC1D2B, TEDAR, TESC, TFAP2C, TGFA, TIAM2, TMCC3, TMEM154, TMEM156, TMEM171, TMEM71, TNFAIP6, TNFRSF11B, TNFSF15, TOP1, TRIB1, TRIM21, TUT7, TVP23C, UAP1, ULBP2,
USP53, VEGFA, WDFY2, WNT7B, WWTR1, ZBTB21, ZDHHC13, ZEB1, ZNF175, ZNF267, ZNF443, ZNF573, ZNF585A, ZNF600, ZNF737, ZNF77, ZNF850, ZSWIM6

Gene set: PLX4032 DB05238 human GSE24862 sample 2570
Study: GSE24862
